Set: Bicalutamide_SNU-423
Species: Homo sapiens
Database: Harmonizome dataset Tahoe Therapeutics Tahoe 100M Perturbation Atlas
Description: Bicalutamide perturbation in SNU-423 cell line (Tahoe Therapeutics)
Set type: drug perturbation
Association: gene-drug perturbation associations by differential expression of gene following drug perturbation
Measurement: gene expression by RNA-seq

Increased expression (100):
SOD2, VCL, FN1, MYH9, DCBLD2, FNDC3B, PHLDB2, DST, ARRDC3, SFTPA2, VMP1, BICC1, EEF1A1, ELL2, TXNIP, SLC38A2, PALLD, OGA, STAT1, ATXN1, MKI67, TENT5A, HDAC9, NPM1, IFIT3,
RIGI, MYOF, CENPF, MSN, LAMP2, PLOD2, HIVEP2, KYNU, PABPC1, TNIP1, RB1CC1, CCNL1, HIF1A, TOP2A, DSCAM, USP9X, NR3C1, PARP14, FNIP1, VEGFA, CTNND1, APLP2, ITGB1, ZNF608, GALNT2,
SPTBN1, CLIC4, OPTN, PRKCSH, MX1, FLNB, GBE1, CALD1, STAT3, PDLIM5, PLPP6, JMJD1C, TGFB2, SBF2, CUL4B, EDIL3, IFIT2, HSP90AB1, FHIT, CKAP5, COL8A1, SPTAN1, TPM3, FRMD5, PPP6R3,
EIF2AK2, NABP1, ANLN, AHR, SPARC, DIAPH3, UBC, TPX2, NRIP1, GPC6, AKAP9, COL1A2, SP100, TRIM38, TRIP12, ATP2B1, PPFIBP1, EEF1G, IFIT1, CALM2, ABL2, ZC3HAV1, AGTPBP1, SDC4, CREBRF

Decreased expression (100):
VIM IGFBP3 AKAP12 CD44 IER3 CDH13 GLIS3 FTH1 HLA-B PAPPA KCNMA1 AGAP1 PGK1 HMGA2 TPT1 HSPA5 HSP90B1 SFRP1 MARCKS ZMYND8 TMSB10 IQCJ-SCHIP1 SLC38A1 FTL ERO1A
STC1 COL6A3 EGFR BTG1 TMSB4X CADM1 NAP1L1 TANC2 AFF3 RAI14 HLA-A ARL4C ABCA1 LDHA LOX RPS8 SCD HLA-E P4HB PNRC1 SAMD3 RPL23 GRIN2A NDRG1 MACF1
HMGA1 ACTG1 ENO1 BASP1 CANX COL5A1 PLIN2 RAB7A ARFGAP3 GNAS CLMP LOC112694756 TMEM132D IL1RAPL1 FRMPD4 LRRFIP1 RPS24 SIPA1L1 SQSTM1 UBE2E2 NPEPPS ADM MMP12 MT2A TPM4
RBPJ MAP3K5 DIAPH2 INHBA RPS6 RPLP1 KRT19 COL6A2 ABTB3 PFKFB4 RND3 NAV1 RPL35A ADAM12 PHLDA1 ARID1B WSB1 VDAC1 KPNB1 HILPDA EFNA5 ZMIZ1 FUT8 CAVIN1 IARS1
